Gene list: CPC006 A549 6H-perhexiline maleate-10.0
Species: Homo sapiens
Database: Enrichr library LINCS L1000 Chem Pert
Set type: genes differentially expressed after treatment with a drug or compound
Resource: https://clue.io/

Up-regulated or higher (148):
- ASRGL1 (asparaginase and isoaspartyl peptidase 1)
- FAM53C (family with sequence similarity 53 member C)
- JPT2 (Jupiter microtubule associated homolog 2)
- CBLL1 (Cbl proto-oncogene like 1)
- ADCY9 (adenylate cyclase 9)
- DNMT3L (DNA methyltransferase 3 like)
- ADCYAP1 (adenylate cyclase activating polypeptide 1)
- CDC20 (cell division cycle 20)
- ANXA11 (annexin A11)
- CAPZB (capping actin protein of muscle Z-line subunit beta)
- FBXL12 (F-box and leucine rich repeat protein 12)
- PPARG (peroxisome proliferator activated receptor gamma)
- TCERG1 (transcription elongation regulator 1)
- CCNA2 (cyclin A2)
- AGL (amylo-alpha-1,6-glucosidase and 4-alpha-glucanotransferase)
- LMO4 (LIM domain only 4)
- COL10A1 (collagen type X alpha 1 chain)
- CNKSR1 (connector enhancer of kinase suppressor of Ras 1)
- CHRDL1 (chordin like 1)
- STK10 (serine/threonine kinase 10)
- PRAF2 (PRA1 domain family member 2)
- NAXD (NAD(P)HX dehydratase)
- FSHR (follicle stimulating hormone receptor)
- AMDHD2 (amidohydrolase domain containing 2)
- VWA7 (von Willebrand factor A domain containing 7)
- COQ8A (coenzyme Q8A)
- EPOR (erythropoietin receptor)
- CACNA1G (calcium voltage-gated channel subunit alpha1 G)
- ETV2 (ETS variant transcription factor 2)
- CA4 (carbonic anhydrase 4)
- COL8A2 (collagen type VIII alpha 2 chain)
- CBFA2T2 (CBFA2/RUNX1 partner transcriptional co-repressor 2)
- CLTA (clathrin light chain A)
- CHRNA9 (cholinergic receptor nicotinic alpha 9 subunit)
- AVP (arginine vasopressin)
- HIGD2A (HIG1 hypoxia inducible domain family member 2A)
- PKP3 (plakophilin 3)
- NOS3 (nitric oxide synthase 3)
- ZXDC (ZXD family zinc finger C)
- DLGAP4 (DLG associated protein 4)
- GULP1 (GULP PTB domain containing engulfment adaptor 1)
- APBA1 (amyloid beta precursor protein binding family A member 1)
- GNB5 (G protein subunit beta 5)
- SLC1A4 (solute carrier family 1 member 4)
- EPS15L1 (epidermal growth factor receptor pathway substrate 15 like 1)
- CACYBP (calcyclin binding protein)
- ASMT (acetylserotonin O-methyltransferase)
- PRPSAP2 (phosphoribosyl pyrophosphate synthetase associated protein 2)
- ZWINT (ZW10 interacting kinetochore protein)
- XK (X-linked Kx blood group antigen, Kell and VPS13A binding protein)
- PTK2B (protein tyrosine kinase 2 beta)
- DLEC1 (DLEC1 cilia and flagella associated protein)
- JUN (Jun proto-oncogene, AP-1 transcription factor subunit)
- CFAP410 (cilia and flagella associated protein 410)
- CLPX (caseinolytic mitochondrial matrix peptidase chaperone subunit X)
- DMTN (dematin actin binding protein)
- CIZ1 (CDKN1A interacting zinc finger protein 1)
- ZXDB (zinc finger X-linked duplicated B)
- ARHGAP12 (Rho GTPase activating protein 12)
- CCL25 (C-C motif chemokine ligand 25)
- CGREF1 (cell growth regulator with EF-hand domain 1)
- C5 (complement C5)
- CPNE6 (copine 6)
- CFH (complement factor H)
- ATP6AP2 (ATPase H+ transporting accessory protein 2)
- MARS1 (methionyl-tRNA synthetase 1)
- EN1 (engrailed homeobox 1)
- HNF4G (hepatocyte nuclear factor 4 gamma)
- PIGF (phosphatidylinositol glycan anchor biosynthesis class F)
- TLCD3A (TLC domain containing 3A)
- ALDH3A2 (aldehyde dehydrogenase 3 family member A2)
- MAP2K5 (mitogen-activated protein kinase kinase 5)
- CLDN18 (claudin 18)
- ACTG1 (actin gamma 1)
- KIF5C (kinesin family member 5C)
- TRAPPC3 (trafficking protein particle complex subunit 3)
- FAM182B (family with sequence similarity 182 member B)
- DCAF10 (DDB1 and CUL4 associated factor 10)
- CACNA1D (calcium voltage-gated channel subunit alpha1 D)
- APOOL (apolipoprotein O like)
- CLDN15 (claudin 15)
- CTBP2 (C-terminal binding protein 2)
- NPC1 (NPC intracellular cholesterol transporter 1)
- CA12 (carbonic anhydrase 12)
- HEMK1 (HemK methyltransferase 1, mitochondrial release factors N(5)-glutamine)
- BIRC2 (baculoviral IAP repeat containing 2)
- EP400 (E1A binding protein p400)
- EIF1AX (eukaryotic translation initiation factor 1A X-linked)
- CRISP1 (cysteine rich secretory protein 1)
- ASS1 (argininosuccinate synthase 1)
- DSG2 (desmoglein 2)
- PPP2R5B (protein phosphatase 2 regulatory subunit B'beta)
- CEP76 (centrosomal protein 76)
- FOSL2 (FOS like 2, AP-1 transcription factor subunit)
- OGFRL1 (opioid growth factor receptor like 1)
- EIF1AY (eukaryotic translation initiation factor 1A Y-linked)
- SNCA (synuclein alpha)
- AKR1C2 (aldo-keto reductase family 1 member C2)
- C1orf35 (chromosome 1 open reading frame 35)
- SLC25A13 (solute carrier family 25 member 13)
- MAIP1 (matrix AAA peptidase interacting protein 1)
- FAM13B (family with sequence similarity 13 member B)
- GPR22 (G protein-coupled receptor 22)
- ABAT (4-aminobutyrate aminotransferase)
- CA14 (carbonic anhydrase 14)
- CAPN10 (calpain 10)
- SMNDC1 (survival motor neuron domain containing 1)
- PRY (PTPN13 like Y-linked)
- FOXN3 (forkhead box N3)
- CPD (carboxypeptidase D)
- FSHB (follicle stimulating hormone subunit beta)
- ARHGAP35 (Rho GTPase activating protein 35)
- HDAC6 (histone deacetylase 6)
- CUL4B (cullin 4B)
- ITGA2 (integrin subunit alpha 2)
- MPIG6B (megakaryocyte and platelet inhibitory receptor G6b)
- PRKAG2 (protein kinase AMP-activated non-catalytic subunit gamma 2)
- ACOX3 (acyl-CoA oxidase 3, pristanoyl)
- ADH5 (alcohol dehydrogenase 5 (class III), chi polypeptide)
- GCLC (glutamate-cysteine ligase catalytic subunit)
- CUL5 (cullin 5)
- KAT7 (lysine acetyltransferase 7)
- COL1A1 (collagen type I alpha 1 chain)
- GAPVD1 (GTPase activating protein and VPS9 domains 1)
- C2CD5 (C2 calcium dependent domain containing 5)
- ATF2 (activating transcription factor 2)
- HFE (homeostatic iron regulator)
- HIGD1B (HIG1 hypoxia inducible domain family member 1B)
- DHRS12 (dehydrogenase/reductase 12)
- GTF2H3 (general transcription factor IIH subunit 3)
- NOTCH1 (notch receptor 1)
- FAIM (Fas apoptotic inhibitory molecule)
- APEH (acylaminoacyl-peptide hydrolase)
- C1orf115 (chromosome 1 open reading frame 115)
- FOXRED2 (FAD dependent oxidoreductase domain containing 2)
- CLEC4A (C-type lectin domain family 4 member A)
- UBQLN2 (ubiquilin 2)
- TRIM13 (tripartite motif containing 13)
- DDX52 (DExD-box helicase 52)
- GNAI3 (G protein subunit alpha i3)
- PHKB (phosphorylase kinase regulatory subunit beta)
- DENR (density regulated re-initiation and release factor)
- ASMTL (acetylserotonin O-methyltransferase like)
- LSM14A (LSM14A mRNA processing body assembly factor)
- CDH3 (cadherin 3)
- ARHGAP28 (Rho GTPase activating protein 28)
- CCR9 (C-C motif chemokine receptor 9)
- KDM3A (lysine demethylase 3A)

Down-regulated or lower (50):
ABCB6, ABCB9, ABHD2, ACTR5, ADRA1A, AGER, AHNAK, AKT1, ARHGAP25, ARL1, AURKA, C22orf31, CACNA1I, CAMK2A, CCND3, CCNF, CHL1, COPB2, CPD, CTRB2, CYP1A1, DAXX, DHPS, DICER1, DPF2,
EED, EXOSC4, FBXO9, FLJ11292, FXYD7, GABRR2, GAP43, GCNT3, GTF2E2, HS6ST1, IDH3A, IFT81, IL16, ITCH, LPGAT1, MAPKAPK2, P2RY14, PPP1R13L, PTMA, RAI14, RBCK1, RETREG2, XBP1, YRDC, ZNF232
